Set: CPC007 HT29 24H-t5323840-10.0
Species: Homo sapiens
Database: Enrichr library LINCS L1000 Chem Pert
Set type: genes differentially expressed after treatment with a drug or compound
Resource: https://clue.io/

Up-regulated or higher (98):
- CLN3 (CLN3 lysosomal/endosomal transmembrane protein, battenin)
- CLDN7 (claudin 7)
- APOE (apolipoprotein E)
- HSPG2 (heparan sulfate proteoglycan 2)
- CD47 (CD47 molecule)
- BUB1 (BUB1 mitotic checkpoint serine/threonine kinase)
- MBNL2 (muscleblind like splicing regulator 2)
- SSBP2 (single stranded DNA binding protein 2)
- FAM149B1 (family with sequence similarity 149 member B1)
- AMT (aminomethyltransferase)
- CCR9 (C-C motif chemokine receptor 9)
- GCAT (glycine C-acetyltransferase)
- KBTBD2 (kelch repeat and BTB domain containing 2)
- HSPH1 (heat shock protein family H (Hsp110) member 1)
- CEP97 (centrosomal protein 97)
- APBB2 (amyloid beta precursor protein binding family B member 2)
- EHD1 (EH domain containing 1)
- AURKA (aurora kinase A)
- POP4 (POP4 ribonuclease P/MRP subunit)
- BFAR (bifunctional apoptosis regulator)
- ATP2B1 (ATPase plasma membrane Ca2+ transporting 1)
- ALDOB (aldolase, fructose-bisphosphate B)
- PTK2B (protein tyrosine kinase 2 beta)
- DRD1 (dopamine receptor D1)
- ARID1A (AT-rich interaction domain 1A)
- CCL18 (C-C motif chemokine ligand 18)
- BNC2 (basonuclin zinc finger protein 2)
- ASIC2 (acid sensing ion channel subunit 2)
- VAV3 (vav guanine nucleotide exchange factor 3)
- ERG (ETS transcription factor ERG)
- ANKRD12 (ankyrin repeat domain 12)
- EHMT1 (euchromatic histone lysine methyltransferase 1)
- ERLIN1 (ER lipid raft associated 1)
- CGGBP1 (CGG triplet repeat binding protein 1)
- AMDHD2 (amidohydrolase domain containing 2)
- HDC (histidine decarboxylase)
- ICAM3 (intercellular adhesion molecule 3)
- NOSIP (nitric oxide synthase interacting protein)
- B3GALT1 (beta-1,3-galactosyltransferase 1)
- SH3BP5 (SH3 domain binding protein 5)
- LYRM1 (LYR motif containing 1)
- EMC7 (ER membrane protein complex subunit 7)
- CACNB1 (calcium voltage-gated channel auxiliary subunit beta 1)
- FOXJ2 (forkhead box J2)
- CD40 (CD40 molecule)
- ATG3 (autophagy related 3)
- CALM1 (calmodulin 1)
- ARHGAP25 (Rho GTPase activating protein 25)
- HLF (HLF transcription factor, PAR bZIP family member)
- ATP6V1C1 (ATPase H+ transporting V1 subunit C1)
- CCL25 (C-C motif chemokine ligand 25)
- RAC2 (Rac family small GTPase 2)
- CD81 (CD81 molecule)
- ARPC2 (actin related protein 2/3 complex subunit 2)
- AMZ2 (archaelysin family metallopeptidase 2)
- EDEM3 (ER degradation enhancing alpha-mannosidase like protein 3)
- CCDC106 (coiled-coil domain containing 106)
- TFDP2 (transcription factor Dp-2)
- CREB1 (cAMP responsive element binding protein 1)
- DTL (denticleless E3 ubiquitin protein ligase adapter)
- CENPM (centromere protein M)
- ERAP1 (endoplasmic reticulum aminopeptidase 1)
- H2AC11 (H2A clustered histone 11)
- APBA1 (amyloid beta precursor protein binding family A member 1)
- CDHR1 (cadherin related family member 1)
- CASP6 (caspase 6)
- ACAA2 (acetyl-CoA acyltransferase 2)
- GABRA4 (gamma-aminobutyric acid type A receptor subunit alpha4)
- AK2 (adenylate kinase 2)
- CASP10 (caspase 10)
- AASS (aminoadipate-semialdehyde synthase)
- INTS3 (integrator complex subunit 3)
- ALDH3A1 (aldehyde dehydrogenase 3 family member A1)
- ABCA1 (ATP binding cassette subfamily A member 1)
- C6orf62 (chromosome 6 open reading frame 62)
- IGHM (immunoglobulin heavy constant mu)
- COPZ1 (coat protein complex I subunit zeta 1)
- APEH (acylaminoacyl-peptide hydrolase)
- ABCC3 (ATP binding cassette subfamily C member 3)
- MAP2K4 (mitogen-activated protein kinase kinase 4)
- CYLD (CYLD lysine 63 deubiquitinase)
- SMC1A (structural maintenance of chromosomes 1A)
- FDFT1 (farnesyl-diphosphate farnesyltransferase 1)
- EP300 (EP300 lysine acetyltransferase)
- SYNGR3 (synaptogyrin 3)
- CEBPD (CCAAT enhancer binding protein delta)
- HLTF (helicase like transcription factor)
- APOB (apolipoprotein B)
- GBX2 (gastrulation brain homeobox 2)
- ERGIC3 (ERGIC and golgi 3)
- ADH5 (alcohol dehydrogenase 5 (class III), chi polypeptide)
- ESR1 (estrogen receptor 1)
- ARHGEF15 (Rho guanine nucleotide exchange factor 15)
- CLN8 (CLN8 transmembrane ER and ERGIC protein)
- EIF2B3 (eukaryotic translation initiation factor 2B subunit gamma)
- CHN2 (chimerin 2)
- PMM2 (phosphomannomutase 2)
- EIF1AX (eukaryotic translation initiation factor 1A X-linked)

Down-regulated or lower (46):
ABR, AHCYL2, AJAP1, ALDH18A1, ALDH6A1, AURKA, CCDC30, CCNC, CD14, CLCNKB, COL4A3, COMMD8, COPS8, CRYBB1, DUT, FAM120A, GNAO1, HHLA1, HUNK, IL1R1, KCND2, L1CAM, LRRC41, MIIP, MMP1,
MPP3, NRIP3, NUP133, OGT, PGAP6, PHC1, PLCB3, PLPBP, PPP1CA, PPP1R14B, PPP1R7, PTMA, QTGAL, RNF19A, SATB1, SMYD3, SPAG7, SYNRG, VIPAS39, YRDC, ZWILCH
